Organism: Homo sapiens
Source: Harmonizome dataset Carcinogenome Chemical Perturbation Carcinogenicity Signatures
Set type: small molecule perturbation
Association: gene-small molecule perturbation associations by differential expression of gene following small molecule perturbation
Measurement: gene expression by L1000 assay

Increased expression (57):
- AMDHD2 (amidohydrolase domain containing 2)
- INPP4B (inositol polyphosphate-4-phosphatase type II B)
- MLLT11 (MLLT11 transcription factor 7 cofactor)
- ABCC5 (ATP binding cassette subfamily C member 5)
- STIMATE (STIM activating enhancer)
- PLS1 (plastin 1)
- CSK (C-terminal Src kinase)
- EZH2 (enhancer of zeste 2 polycomb repressive complex 2 subunit)
- PRR15L (proline rich 15 like)
- CTSL (cathepsin L)
- KDM5A (lysine demethylase 5A)
- SOCS2 (suppressor of cytokine signaling 2)
- CPSF4 (cleavage and polyadenylation specific factor 4)
- CARMIL1 (capping protein regulator and myosin 1 linker 1)
- TBC1D31 (TBC1 domain family member 31)
- CREG1 (cellular repressor of E1A stimulated genes 1)
- DIPK1A (divergent protein kinase domain 1A)
- NNT (nicotinamide nucleotide transhydrogenase)
- MKNK1 (MAPK interacting serine/threonine kinase 1)
- TENT4A (terminal nucleotidyltransferase 4A)
- CCDC86 (coiled-coil domain containing 86)
- CREB1 (cAMP responsive element binding protein 1)
- JADE2 (jade family PHD finger 2)
- EVL (Enah/Vasp-like)
- ST6GALNAC2 (ST6 N-acetylgalactosaminide alpha-2,6-sialyltransferase 2)
- PCNA (proliferating cell nuclear antigen)
- ABCF1 (ATP binding cassette subfamily F member 1)
- COG2 (component of oligomeric golgi complex 2)
- ICE1 (interactor of little elongation complex ELL subunit 1)
- PEPD (peptidase D)
- SYNGAP1 (synaptic Ras GTPase activating protein 1)
- GSTA4 (glutathione S-transferase alpha 4)
- PFKL (phosphofructokinase, liver type)
- SMAD3 (SMAD family member 3)
- SERPINB2 (serpin family B member 2)
- ANKRD10 (ankyrin repeat domain 10)
- FOXO3 (forkhead box O3)
- MICAL3 (microtubule associated monooxygenase, calponin and LIM domain containing 3)
- CYCS (cytochrome c, somatic)
- HMG20B (high mobility group 20B)
- LOC122526780 (uncharacterized LOC122526780)
- CDK7 (cyclin dependent kinase 7)
- BLCAP (BLCAP apoptosis inducing factor)
- MAPKAPK2 (MAPK activated protein kinase 2)
- CHERP (calcium homeostasis endoplasmic reticulum protein)
- DUSP14 (dual specificity phosphatase 14)
- POLE2 (DNA polymerase epsilon 2, accessory subunit)
- MYC (MYC proto-oncogene, bHLH transcription factor)
- STK38 (serine/threonine kinase 38)
- PIK3C2B (phosphatidylinositol-4-phosphate 3-kinase catalytic subunit type 2 beta)
- AKT1 (AKT serine/threonine kinase 1)
- CLPX (caseinolytic mitochondrial matrix peptidase chaperone subunit X)
- MBNL2 (muscleblind like splicing regulator 2)
- HSPA2 (heat shock protein family A (Hsp70) member 2)
- HNRNPC (heterogeneous nuclear ribonucleoprotein C)
- IQGAP1 (IQ motif containing GTPase activating protein 1)
- RNF43 (ring finger protein 43)

Decreased expression (70):
SLC35F2, IARS2, NGRN, ZNF586, TSEN2, PKIG, LDHD, ZW10, CDPF1, HAT1, ZMIZ1, ATP6V0B, LSM6, XPNPEP1, TCTN1, SNX11, EAPP, ENOPH1, SCAND1, DYNLT3, MAP4K4, EI24, CRYZ, PSMG1, ILK,
CHEK1, ACAA1, NUP93, LRRC41, PSME1, PPY, CAB39, IGF2BP2, ID1, APLP2, CDKN1B, RGS2, PPP2R3C, DDIT4, IPO13, UBE4A, TBPL1, MRPS16, MMRN2, NR2F6, THYN1, RASL11B, TM9SF3, CHIT1, USP22,
SNX19, S100A13, ARCN1, SYN1, EPM2AIP1, FAIM, EBNA1BP2, RHOG, ANXA7, PRRG1, SDHB, GLOD4, NFU1, CDK4, BPNT2, CAVIN3, DECR1, SCN3B, TIMM9, LY75-CD302

Gene list: CRCGN012_HEPG2_24H:P03
3,3',5,5'-tetrabromobisphenol a 10.0 um perturbation at 24 h in HEPG2 (Carcinogenome)
